Organism: Homo sapiens
Source: Harmonizome dataset LINCS L1000 CMAP Chemical Perturbation Consensus Signatures
Set type: small molecule perturbation
Association: gene-small molecule associations by differential expression of gene following small molecule perturbation
Measurement: gene expression by L1000 assay

Increased expression (227):
SNRPA, ABLIM3, TRAM2, ITGB5, TTLL4, ZFAND3, STK25, COPS7B, RHO, SRM, HSP90B2P, VARS1, GSK3A, THAP4, LOXL3, PSMD1, POLD1, ATP5F1D, SOX18, SIRT6, AAMP, SEZ6L2, MBOAT7, GIGYF2, MOGS,
PPDPF, HK1, GFOD2, CSH1, NT5DC2, DIDO1, MAPK7, SYMPK, FBXL6, P4HB, ATP5F1B, RNF126, TCOF1, CAPN10, FAM222B, FASN, COL9A3, PHACTR4, PITPNA, PDCD11, CACNA1C, MAP7D1, POLR2E, HSF1, KCNG2,
DRD5, SHC1, TRMT2A, TNPO3, SPTBN5, SHMT1, PTPN18, EFCC1, MPZ, NPBWR2, TEDC2, CAPN6, ACTN4, CLCN2, PTOV1, CARD10, POLM, SUPT6H, OR2S2, ANXA5, UCKL1, PA2G4, IMPDH1, FOXD3, MGLL,
CPN1, GBF1, DOT1L, RFX1, RHOBTB2, RAB3B, BCL2L10, TGM2, UBE2S, NMUR1, GRINA, GDPD5, DISC1, CLN6, CASKIN2, GHSR, MFNG, CPLANE2, NPM3, GNB3, KDELR1, C1orf35, ZNF549, BOP1, ABCD1,
ERBB3, SPARC, IVD, ST8SIA2, BLTP2, TSEN34, ADAM11, GRID2, CNTN6, ILKAP, TNP2, BCAN, CCND3, ISOC2, PITPNM3, PPRC1, TUBG1, CSNK2B, ADISSP, BAIAP2, CDHR2, SH3BGRL3, CNOT3, ZNF324, RBMS1,
CAPNS1, PDE6A, ZYX, MYO1C, HEYL, PLA2G2F, FXYD5, PGPEP1, NKIRAS2, ITPRID2, DNM2, SLC25A42, SEPTIN2, RASL10A, OR2C1, KLC2, PRRC2A, ZNF385D, NAPA, OGDH, AP2M1, SLC26A6, ATN1, MLNR, KLF6,
HMGA1, PXN, CAVIN1, PCBP1, MCM3AP, KCNK13, SLC15A3, PDZK1, RXFP3, TRIM46, H3C1, TMEM39B, CABP5, PORCN, AHNAK, NDST1, WNK1, SERPINA6, TWNK, AMH, TTC21B, SNED1, AMPD2, TRIM15, CDR2L,
DDX27, ITGA3, PRPF31, TUBGCP2, GDPD2, NCOR2, SIGMAR1, LIMK1, HHLA1, RAD54L2, ZMYND8, RCVRN, AP2S1, SSTR1, LRRFIP1, NCLN, DPPA4, CACNA1E, UNC93A, MIEF1, TLN1, UBAP2L, TIE1, ZNF814, NTSR2,
HSP90AB1, SDC3, CLPTM1, CAPN15, LARP4B, ADRM1, ARSA, AGPAT1, ZFHX3, ADPRH, CRHBP, MAP3K11, USP13, HMGXB3, EPHB4, HNRNPA1, NCDN, PGBD5, NOC2L, CKAP5, MICAL3, ARHGDIA, WNT6, RXRG, MLEC,
DHRS11, EIF4B

Decreased expression (241):
SOD2, PDCL, CXCL2, METTL18, ANKRD49, LAMTOR3, SC5D, ARHGAP5, MAD2L1, LGALS8, SNAPC1, UFL1, WTAP, TMX1, ZNF443, GMFB, ENC1, GOLT1B, VAMP4, AP1AR, S100A13, RLIG1, ZNF639, CLASP2, PPP3CB,
CDK1, ZNF253, MED21, ALG6, COMMD8, AZI2, ITGB3BP, SETMAR, TNFRSF9, ACTR10, CRIPT, CRBN, NXT2, DPY19L4, COX11, TMEM135, PSMA6, PDP1, ZNF410, MORF4L1, ZWINT, PAIP1, PSMA4, ZNF14, ATP5MJ,
ZNF292, PRPS2, VPS26A, EIF4E, SGCB, RPS7, TOP2B, TMEM184C, MED7, AIMP1, MRPL48, CYB5R4, C1D, OXSR1, SUPT7L, RHEBP1, PPP2R3C, TREM1, RAB28, DCAF4, C3AR1, ZDHHC17, TWF1, THAP1, G3BP2,
CREM, UGCG, ARL8B, KATNBL1, VAPA, GNG10, RCN2, SLC30A5, PCMT1, RFK, TMEM267, VEZF1, IMPA1, VBP1, TTC33, DCUN1D1, ZFP37, VRK1, BIRC3, LPAR2, RRAGD, COMMD3, IL6, PREPL, TMCO1,
HIF1A, AGA, PUS7L, MTMR6, RBM12B, TVP23B, RPAP2, ZNF107, DCAF13, THAP12, NUP54, ZNF43, MMP9, PBK, HMGB2, DAPK2, CCDC90B, AKTIP, PLEKHF2, KLHL2, ATP7A, RBM7, TMEM106B, UST, RAB33A,
CREBL2, SLC16A7, YPEL5, CEP295, STAM2, SNX3, HSDL2, LCN2, EXD2, EXOG, POLR2G, PRRX1, KLHL26, FBXO34, LIN7A, SNRPG, CDKN3, ZNF430, USP46, GALNT1, NGLY1, ITGAV, EED, BMI1, CXCL3,
ANXA7, UBE2W, UBE2D1, TMED2, DECR1, DNAJC12, LSM1, CDC37L1, RCHY1, MYL12B, ZCCHC10, LIPT1, P4HA1, GFPT2, MORF4L2, NDUFB1, QTMAN, PDCD2, OSTM1, TMF1, ANAPC10, MAPK1IP1L, FPR1, ATG14, TCEAL1,
UBE2D3, INTS12, MEAF6, CNIH1, STAG3L4, TRIM23, TMEM260, SRPK2, ZNF468, EIF1AX, ANKRD12, ZBTB1, SOS2, BRINP2, RACGAP1, ENOPH1, CXCL1, ARPP19, CPNE3, CCNB1IP1, CXCL8, NFKBIA, ZNF248, NRAS, CCNT2,
FERMT2, TMEM165, COX7A1, TBC1D9, NTRK2, PDE1A, RAP2C, NIPSNAP2, VLDLR, METTL4, PDGFRA, LARP6, TMOD1, FPGT, SLC4A7, PCNA, RPS25, ZNHIT3, GEMIN8, PRPF4, NR1D2, ENOX2, PDCD10, ANK2, ZNF85,
NCF4, ASCL1, MRTFB, SEC24B, CEP15, DDHD2, TOGARAM1, MYL12A, SMAD5, ZNF273, IL7, AP5M1, TRAT1, HDDC2, CDH11, RP2

Gene list: BRD-K46126513
